Silenced gene: EBNA1BP2
Species: Homo sapiens
Database: CM4AI KOLF21J CRISPRi Gene Perturbation Atlas, Harmonizome

Up-regulated genes (277):
SERTM1, FETUB, DENND2D, RHCE, SEMA3G, KCNV1, RUNDC3A, C2CD2L, H2BC3, PKM, XRCC3, MYL11, TAS2R30, TPPP2, S100A14, EBF4, MXRA5, THSD1, TFF2, DQX1, CITED1, ELF4, DNAH12, ZAR1L, LONRF2,
IL17REL, AKR7L, SCML1, CD164L2, RNF112, MS4A4E, ZAP70, PTCH2, TAFA3, GADD45B, SEC14L6, SERINC4, GSG1, AK5, KLHDC8A, SLC39A12, CALD1, CNGB3, PLXDC1, BDKRB1, ABCF1, ADAM7, LOC124906892, MMP19, HSPA1A,
LSMEM1, FES, TAF9B, CXCR4, ASIC3, OVOL1, TRMT10A, PCDHB4, ADH4, IGSF22, ZP2, LRRC71, LAIR1, INTS9, TRAF3IP3, TLDC2, MAGIX, PDIA2, CCZ1, ZNF541, LRRC55, NT5DC4, HLA-DQB1, FBP1, RBP4,
BCAS4, PAX3, GJA4, ZFP36, NR2F2, OLIG1, RDH16, AGAP2, RASEF, PPP1R12C, ITIH2, ABCG4, VSIG10L2, DGCR6, PACS1, SMIM36, WNT3A, HBG2, TPPP, PLK5, DR1, KCNE3, PRRX1, CMKLR1, CHRNB3,
RRP8, XYLB, LOX, NAT2, RAB40AL, MYCBPAP, C16orf86, DYNAP, PGA3, TMEM82, NME5, PTH2, OXTR, ZXDC, SAP25, PTPN6, CLDN7, PAQR9, SDR16C5, RLN1, IQCJ, CD200R1L, CREB3L3, PFKFB1, H4C14,
RAB27B, PGM5, CXorf49C, KPNB1, DISP2, VSX1, PCDHGA4, ZSWIM4, GPR34, TDRD1, MSMP, PTGDS, TMIE, MUC1, DDTL, GNA15, NAPSA, IL3RA, SLC45A1, PAX6, PCDHGB3, ZSCAN5A, RBM20, GLRA3, RGS11,
POR, LRRC38, PAN2, CFAP144, TEX11, KL, AHNAK2, ZNF706, RNASE10, TMEM71, VEGFD, MSX2, CERS3, DZIP1L, SIM1, MYCT1, MCOLN3, DLX4, MARCHF9, ATE1, LIME1, RFWD3, VXN, RGPD4, GOLGA6L7,
SCD5, UPF3B, THEM4, SOX18, SLA2, TEF, HAL, TMEM253, SLC9A2, ABCB9, SNORC, NUP155, CCDC152, TNC, CACNG2, GABRR2, TGM5, PITX2, PLA2G4A, GPR83, PLCZ1, SEC14L4, FLI1, BTC, DAP,
ESAM, SLC12A5, C2CD4D, ZDHHC22, MEI1, OR2A1, CSRNP1, NRG2, ITGB2, MMP28, PRM1, TMEM236, MARCHF10, CKLF, GATA5, CD79B, SMKR1, HSD17B1, AIFM2, SOX21, LIMS4, C1orf141, DUT, TUBA8, EHBP1L1,
SCRG1, EFNB1, BANP, IL1A, EFCAB9, C5, CD36, GUCY2D, PEAK3, ERVFRD-1, PADI6, PITX3, SPRYD4, SLC22A14, CNGA4, NPB, FAM110D, ENGASE, MYC, ADGRD1, SUN2, B3GALNT1, ZFP36L1, WDR93, BHLHE41,
MEIKIN, MFAP5, SCN10A, LOXL4, ZBTB42, ZNF703, ANKRD2, CHD5, GJA9, MFAP2, DEFB131B, LIX1, LRG1, PXT1, ADTRP, WDR87, H4C2, LRRC8E, TIMM8B, SOSTDC1, GNG5B, TFCP2L1, KLK14, SGK2, CLDN23,
PSTPIP1, COL8A2
